Gene list: CPC006 H1299 6H-BRD-K43620258-80.0
Species: Homo sapiens
Database: Enrichr library LINCS L1000 Chem Pert
Set type: genes differentially expressed after treatment with a drug or compound
Resource: https://clue.io/

Up-regulated or higher (108):
- TM4SF1 (transmembrane 4 L six family member 1)
- BTN3A2 (butyrophilin subfamily 3 member A2)
- ADH5 (alcohol dehydrogenase 5 (class III), chi polypeptide)
- ZNF451 (zinc finger protein 451)
- PRAMEF11 (PRAME family member 11)
- BAG3 (BAG cochaperone 3)
- ZWINT (ZW10 interacting kinetochore protein)
- POLR2I (RNA polymerase II subunit I)
- PATJ (PATJ crumbs cell polarity complex component)
- CEP68 (centrosomal protein 68)
- MIA2 (MIA SH3 domain ER export factor 2)
- IFNW1 (interferon omega 1)
- CPD (carboxypeptidase D)
- CCL25 (C-C motif chemokine ligand 25)
- FKBP14 (FKBP prolyl isomerase 14)
- CYP51A1 (cytochrome P450 family 51 subfamily A member 1)
- NPAT (nuclear protein, coactivator of histone transcription)
- CHD4 (chromodomain helicase DNA binding protein 4)
- DTNA (dystrobrevin alpha)
- KCNK5 (potassium two pore domain channel subfamily K member 5)
- ZWILCH (zwilch kinetochore protein)
- UCP3 (uncoupling protein 3)
- DHX38 (DEAH-box helicase 38)
- CAPN10 (calpain 10)
- CDH3 (cadherin 3)
- HAVCR1 (hepatitis A virus cellular receptor 1)
- CDC14B (cell division cycle 14B)
- PTK2B (protein tyrosine kinase 2 beta)
- PIP (prolactin induced protein)
- CSF2RA (colony stimulating factor 2 receptor subunit alpha)
- IGHM (immunoglobulin heavy constant mu)
- KCND3 (potassium voltage-gated channel subfamily D member 3)
- CEP97 (centrosomal protein 97)
- IPO7 (importin 7)
- UBQLN2 (ubiquilin 2)
- NR4A3 (nuclear receptor subfamily 4 group A member 3)
- HLA-DRA (major histocompatibility complex, class II, DR alpha)
- ADAMTS7 (ADAM metallopeptidase with thrombospondin type 1 motif 7)
- BAHCC1 (BAH domain and coiled-coil containing 1)
- FBXO7 (F-box protein 7)
- DKK3 (dickkopf Wnt signaling pathway inhibitor 3)
- APBB1 (amyloid beta precursor protein binding family B member 1)
- NPY (neuropeptide Y)
- TRPM3 (transient receptor potential cation channel subfamily M member 3)
- TBC1D1 (TBC1 domain family member 1)
- NR0B2 (nuclear receptor subfamily 0 group B member 2)
- SYNRG (synergin gamma)
- INTS9 (integrator complex subunit 9)
- SLC27A3 (solute carrier family 27 member 3)
- NPDC1 (neural proliferation, differentiation and control 1)
- PLCE1 (phospholipase C epsilon 1)
- PTPRC (protein tyrosine phosphatase receptor type C)
- OGFRL1 (opioid growth factor receptor like 1)
- HSP90B1 (heat shock protein 90 beta family member 1)
- IL16 (interleukin 16)
- FERMT2 (FERM domain containing kindlin 2)
- NR0B1 (nuclear receptor subfamily 0 group B member 1)
- DTX2 (deltex E3 ubiquitin ligase 2)
- ANK1 (ankyrin 1)
- USP15 (ubiquitin specific peptidase 15)
- DMWD (DM1 locus, WD repeat containing)
- CYP3A43 (cytochrome P450 family 3 subfamily A member 43)
- QKI (QKI, KH domain containing RNA binding)
- ADCYAP1 (adenylate cyclase activating polypeptide 1)
- KCNQ2 (potassium voltage-gated channel subfamily Q member 2)
- HTR5A (5-hydroxytryptamine receptor 5A)
- COPS7B (COP9 signalosome subunit 7B)
- NOX4 (NADPH oxidase 4)
- DDX31 (DEAD-box helicase 31)
- NUP88 (nucleoporin 88)
- CLU (clusterin)
- TCP10L (t-complex 10 like)
- PIP4K2A (phosphatidylinositol-5-phosphate 4-kinase type 2 alpha)
- KRT10 (keratin 10)
- ENDOU (endonuclease, poly(U) specific)
- TSKU (tsukushi, small leucine rich proteoglycan)
- AASS (aminoadipate-semialdehyde synthase)
- IL22RA1 (interleukin 22 receptor subunit alpha 1)
- ACAA2 (acetyl-CoA acyltransferase 2)
- MAPRE3 (microtubule associated protein RP/EB family member 3)
- PPIA (peptidylprolyl isomerase A)
- SLC5A6 (solute carrier family 5 member 6)
- SMNDC1 (survival motor neuron domain containing 1)
- TMPRSS3 (transmembrane serine protease 3)
- CALU (calumenin)
- WASHC3 (WASH complex subunit 3)
- LAP3 (leucine aminopeptidase 3)
- PPFIBP2 (PPFIB scaffold protein 2)
- COPS8 (COP9 signalosome subunit 8)
- ZBTB24 (zinc finger and BTB domain containing 24)
- ARID5B (AT-rich interaction domain 5B)
- PHGDH (phosphoglycerate dehydrogenase)
- CAPG (capping actin protein, gelsolin like)
- DICER1 (dicer 1, ribonuclease III)
- FOXC2 (forkhead box C2)
- RGS9 (regulator of G protein signaling 9)
- TAF6 (TATA-box binding protein associated factor 6)
- BIN1 (bridging integrator 1)
- CFH (complement factor H)
- ALDH7A1 (aldehyde dehydrogenase 7 family member A1)
- GSAP (gamma-secretase activating protein)
- RGS2 (regulator of G protein signaling 2)
- OCEL1 (occludin/ELL domain containing 1)
- CENPS (centromere protein S)
- ALG8 (ALG8 alpha-1,3-glucosyltransferase)
- ENSA (endosulfine alpha)
- PAX4 (paired box 4)
- UBR7 (ubiquitin protein ligase E3 component n-recognin 7)

Down-regulated or lower (59):
- AIMP2 (aminoacyl tRNA synthetase complex interacting multifunctional protein 2)
- ANKRD2 (ankyrin repeat domain 2)
- AP3S2 (adaptor related protein complex 3 subunit sigma 2)
- APOC4 (apolipoprotein C4)
- ARID3B (AT-rich interaction domain 3B)
- ASGR2 (asialoglycoprotein receptor 2)
- ATP4B (ATPase H+/K+ transporting subunit beta)
- ATP5MG (ATP synthase membrane subunit g)
- ATP9A (ATPase phospholipid transporting 9A)
- ATXN7L1 (ataxin 7 like 1)
- BABAM2 (BRISC and BRCA1 A complex member 2)
- BCAT1 (branched chain amino acid transaminase 1)
- BLOC1S1 (biogenesis of lysosomal organelles complex 1 subunit 1)
- CCND3 (cyclin D3)
- CDK10 (cyclin dependent kinase 10)
- CEP57 (centrosomal protein 57)
- CIB2 (calcium and integrin binding family member 2)
- CYBB (cytochrome b-245 beta chain)
- CYP3A43 (cytochrome P450 family 3 subfamily A member 43)
- DAG1 (dystroglycan 1)
- DAXX (death domain associated protein)
- DBR1 (debranching RNA lariats 1)
- DEPDC5 (DEP domain containing 5, GATOR1 subcomplex subunit)
- DHRS2 (dehydrogenase/reductase 2)
- DNAH3 (dynein axonemal heavy chain 3)
- ECEL1 (endothelin converting enzyme like 1)
- EGFR (epidermal growth factor receptor)
- ELF1 (E74 like ETS transcription factor 1)
- FAM222B (family with sequence similarity 222 member B)
- FGFR2 (fibroblast growth factor receptor 2)
- FH (fumarate hydratase)
- GAB2 (GRB2 associated binding protein 2)
- GRAMD1C (GRAM domain containing 1C)
- HADHB (hydroxyacyl-CoA dehydrogenase trifunctional multienzyme complex subunit beta)
- HAGH (hydroxyacylglutathione hydrolase)
- HERC6 (HECT and RLD domain containing E3 ubiquitin protein ligase family member 6)
- HLA-DRA (major histocompatibility complex, class II, DR alpha)
- HRH3 (histamine receptor H3)
- HROB (homologous recombination factor with OB-fold)
- LINC00472 (long independently transcribed non-coding RNA 472)
- LRP10 (LDL receptor related protein 10)
- NFE2L2 (NFE2 like bZIP transcription factor 2)
- NGRN (neugrin, neurite outgrowth associated)
- OXCT1 (3-oxoacid CoA-transferase 1)
- PCM1 (pericentriolar material 1)
- PPIG (peptidylprolyl isomerase G)
- RAD9A (RAD9 checkpoint clamp component A)
- RC3H2 (ring finger and CCCH-type domains 2)
- RPN1 (ribophorin I)
- SOCS2 (suppressor of cytokine signaling 2)
- TLE1 (TLE family member 1, transcriptional corepressor)
- TSPAN4 (tetraspanin 4)
- TSPOAP1 (TSPO associated protein 1)
- ZMIZ1 (zinc finger MIZ-type containing 1)
- ZNF862 (zinc finger protein 862)
- ZSCAN12 (zinc finger and SCAN domain containing 12)
- ZSCAN16 (zinc finger and SCAN domain containing 16)
- ZYX (zyxin)
- ZZEF1 (zinc finger ZZ-type and EF-hand domain containing 1)
